Gene set: Guanfacine
Species: Homo sapiens
Database: Harmonizome dataset DeepCoverMOA Drug Mechanisms of Action
Link: https://pubchem.ncbi.nlm.nih.gov/compound/3519
Set type: drug perturbation
Association: gene-small molecule associations by differential expression of gene following small molecule perturbation
Measurement: protein expression by mass spectrometry

High expression (100):
HBB, CD63, PIP, TSPAN3, ZKSCAN2, ALDH1L2, SH3D19, PTTG1IP, LRRFIP1, CLN3, JOSD1, DHFR, DNPH1, PLEKHA3, JAK2, KIAA0513, ZKSCAN3, DCLRE1A, HFE, PCGF1, MPV17L2, TFAP4, CTNND2, ACY1, DNAAF3,
PWWP2B, CCPG1, IGFBP6, MIIP, C15orf40, DMTF1, VAMP8, F3, RCAN1, KLF4, RITA1, HSPA1L, MIDN, SLC38A2, GTF2IRD1, ING4, MISO1, CDC42EP1, ZSCAN26, MLXIPL, TNK2, PLEKHG3, STC2, ZNF485, IRX4,
PKD2, KRT222, SYNE3, PUM2, CHCHD2P9, EXPH5, CNNM1, H1-2, PRR36, RAB5IF, ZNF362, TM7SF3, ZNF623, PCSK9, AP4S1, GSE1, CEBPB, ZNF771, SLC7A11, DDX4, ANTKMT, ZNF512B, RHBDD1, PPIL2, SLC25A39,
ACIN1, RGS19, COQ10B, HNRNPA1, HKDC1, TMEM219, ANTXR1, FBXW4, RNF170, CDC42EP3, PAQR7, SLC12A5, GHITM, IKZF5, RBMS2, MTERF1, BCL2L1, NUDT1, ARL2BP, PBX3, PLEKHA2, SCARB2, SLC1A4, CELSR1, N4BP2L2

Low expression (100):
- MCOLN2 (mucolipin TRP cation channel 2)
- ZNF12 (zinc finger protein 12)
- ALPK3 (alpha kinase 3)
- EPB41L1 (erythrocyte membrane protein band 4.1 like 1)
- MT-CO2 (mitochondrially encoded cytochrome c oxidase II)
- MRPL13 (mitochondrial ribosomal protein L13)
- MRPS21 (mitochondrial ribosomal protein S21)
- COA5 (cytochrome c oxidase assembly factor 5)
- MT-ND5 (mitochondrially encoded NADH dehydrogenase 5)
- MRPL30 (mitochondrial ribosomal protein L30)
- MRPL51 (mitochondrial ribosomal protein L51)
- MRPL37 (mitochondrial ribosomal protein L37)
- CLTA (clathrin light chain A)
- MT-CO1 (mitochondrially encoded cytochrome c oxidase I)
- CHCHD1 (coiled-coil-helix-coiled-coil-helix domain containing 1)
- SLC26A11 (solute carrier family 26 member 11)
- MRPL50 (mitochondrial ribosomal protein L50)
- MT-ND1 (mitochondrially encoded NADH dehydrogenase 1)
- MRPS12 (mitochondrial ribosomal protein S12)
- NDUFS5 (NADH:ubiquinone oxidoreductase subunit S5)
- MRPS18A (mitochondrial ribosomal protein S18A)
- NDUFA7 (NADH:ubiquinone oxidoreductase subunit A7)
- ABCB11 (ATP binding cassette subfamily B member 11)
- TP53 (tumor protein p53)
- MRPL57 (mitochondrial ribosomal protein L57)
- MRPS14 (mitochondrial ribosomal protein S14)
- MRPL35 (mitochondrial ribosomal protein L35)
- NDUFC2 (NADH:ubiquinone oxidoreductase subunit C2)
- METRNL (meteorin like, glial cell differentiation regulator)
- UQCRB (ubiquinol-cytochrome c reductase binding protein)
- MT-ATP6 (mitochondrially encoded ATP synthase 6)
- MRPL16 (mitochondrial ribosomal protein L16)
- MRPS30 (mitochondrial ribosomal protein S30)
- NDUFB8 (NADH:ubiquinone oxidoreductase subunit B8)
- MRPL22 (mitochondrial ribosomal protein L22)
- MRPL52 (mitochondrial ribosomal protein L52)
- COX5B (cytochrome c oxidase subunit 5B)
- DENND3 (DENN domain containing 3)
- TMSB10 (thymosin beta 10)
- NDUFB7 (NADH:ubiquinone oxidoreductase subunit B7)
- COX7A2 (cytochrome c oxidase subunit 7A2)
- BAIAP3 (BAI1 associated protein 3)
- MRPL34 (mitochondrial ribosomal protein L34)
- GADD45GIP1 (GADD45G interacting protein 1)
- ENO1 (enolase 1)
- NEU3 (neuraminidase 3)
- MRPL32 (mitochondrial ribosomal protein L32)
- MRPS11 (mitochondrial ribosomal protein S11)
- MRPS33 (mitochondrial ribosomal protein S33)
- MRPS15 (mitochondrial ribosomal protein S15)
- UBE2C (ubiquitin conjugating enzyme E2 C)
- MRPL58 (mitochondrial ribosomal protein L58)
- NDUFA12 (NADH:ubiquinone oxidoreductase subunit A12)
- MRPL9 (mitochondrial ribosomal protein L9)
- MRPL19 (mitochondrial ribosomal protein L19)
- METTL17 (methyltransferase like 17)
- TNFRSF10D (TNF receptor superfamily member 10d)
- BTBD8 (BTB domain containing 8)
- BBS9 (Bardet-Biedl syndrome 9)
- MRPL28 (mitochondrial ribosomal protein L28)
- NDUFS4 (NADH:ubiquinone oxidoreductase subunit S4)
- MSL3B (MSL complex subunit 3B)
- MRPL3 (mitochondrial ribosomal protein L3)
- ZNF8 (zinc finger protein 8)
- SLC4A11 (solute carrier family 4 member 11)
- MRPL17 (mitochondrial ribosomal protein L17)
- CDC26 (cell division cycle 26)
- COX6C (cytochrome c oxidase subunit 6C)
- CCT6B (chaperonin containing TCP1 subunit 6B)
- MYH13 (myosin heavy chain 13)
- MRPL45 (mitochondrial ribosomal protein L45)
- MRPL27 (mitochondrial ribosomal protein L27)
- AURKAIP1 (aurora kinase A interacting protein 1)
- MRPL14 (mitochondrial ribosomal protein L14)
- HAUS1 (HAUS augmin like complex subunit 1)
- NDUFA13 (NADH:ubiquinone oxidoreductase subunit A13)
- NFE2L3 (NFE2 like bZIP transcription factor 3)
- MRPL4 (mitochondrial ribosomal protein L4)
- ATP5PF (ATP synthase peripheral stalk subunit F6)
- ZGRF1 (zinc finger GRF-type containing 1)
- MRPL38 (mitochondrial ribosomal protein L38)
- MRPL15 (mitochondrial ribosomal protein L15)
- PTRHD1 (peptidyl-tRNA hydrolase domain containing 1)
- MRPL23 (mitochondrial ribosomal protein L23)
- ARHGAP44 (Rho GTPase activating protein 44)
- FAT4 (FAT atypical cadherin 4)
- IRF7 (interferon regulatory factor 7)
- SGK3 (serum/glucocorticoid regulated kinase family member 3)
- GTPBP10 (GTP binding protein 10)
- DEF8 (differentially expressed in FDCP 8 homolog)
- KMT2E (lysine methyltransferase 2E (inactive))
- NDUFS1 (NADH:ubiquinone oxidoreductase core subunit S1)
- PET100 (PET100 cytochrome c oxidase chaperone)
- COXFA4 (cytochrome c oxidase associated subunit FA4)
- IP6K2 (inositol hexakisphosphate kinase 2)
- MRPL39 (mitochondrial ribosomal protein L39)
- ITGA7 (integrin subunit alpha 7)
- ZNF808 (zinc finger protein 808)
- NAP1L1 (nucleosome assembly protein 1 like 1)
- ADCY9 (adenylate cyclase 9)
